Organism: Homo sapiens
Source: Harmonizome dataset CMAP Signatures of Differentially Expressed Genes for Small Molecules
Set type: small molecule perturbation
Association: gene-small molecule associations by differential expression of gene following small molecule perturbation
Measurement: gene expression by microarray

Increased expression (99):
ACE2, AKAP10, AKR1C4, APC, ARHGDIG, ATF3, BHLHE40, C6, CCDC198, CDC42EP1, CGA, CSHL1, CTNNA2, DCTN1, DDIT3, DDIT4, DDX60, DENND1C, DEPDC5, DLX2, DNAJB9, DUSP1, DUSP10, DUSP4, DYM,
ECE1, EGR1, EGR2, FOS, FOSB, FOXH1, GADD45A, GADD45B, GEM, GPC1, GRIN1, H1-6, H2BC11, H3C2, HBEGF, HERC5, HMOX1, HROB, ICAM1, IER2, IFIT1, INHBE, IRF1, JUN, JUNB,
JUND, KLF10, KLF4, KLF6, KRT9, LIF, LPIN1, LRCH4, MAFF, MT1F, MT1H, MT1HL1, MT1X, MT2A, NCKIPSD, NR4A1, NR4A3, OASL, OR2F1, OSGIN1, OSMR, PDE4DIP, PER1, PMAIP1, PPARD,
PPP1R15A, PSD4, RGS14, RND1, RUNDC3A, SAMD4A, SAT1, SLC16A4, SLC30A1, SLC5A5, SLC7A11, SMC1A, SOX9, SPAG8, SPAM1, SPINK1, SYNPO, TLR2, TM4SF1, TNFAIP3, TRD, VEGFA, ZFP36, ZNF639

Decreased expression (98):
- ACADSB (acyl-CoA dehydrogenase short/branched chain)
- ACBD4 (acyl-CoA binding domain containing 4)
- AGPAT3 (1-acylglycerol-3-phosphate O-acyltransferase 3)
- ANKFY1 (ankyrin repeat and FYVE domain containing 1)
- ANP32A-IT1 (ANP32A intronic transcript 1)
- ANXA2P3 (annexin A2 pseudogene 3)
- ARHGEF16 (Rho guanine nucleotide exchange factor 16)
- ART1 (ADP-ribosyltransferase 1)
- ATAD3A (ATPase family AAA domain containing 3A)
- B3GALT4 (beta-1,3-galactosyltransferase 4)
- B3GNT3 (UDP-GlcNAc:betaGal beta-1,3-N-acetylglucosaminyltransferase 3)
- C22orf46P (chromosome 22 open reading frame 46, pseudogene)
- C8ORF60
- CAMKV (CaM kinase like vesicle associated)
- CBX8 (chromobox 8)
- CCDC25 (coiled-coil domain containing 25)
- CD82 (CD82 molecule)
- CEP97 (centrosomal protein 97)
- CHST10 (carbohydrate sulfotransferase 10)
- CLIP4 (CAP-Gly domain containing linker protein family member 4)
- CPPED1 (calcineurin like phosphoesterase domain containing 1)
- CSF1R (colony stimulating factor 1 receptor)
- CTDP1 (CTD phosphatase 1)
- CTSC (cathepsin C)
- CWF19L1 (CWF19 like cell cycle control factor 1)
- DCAF13 (DDB1 and CUL4 associated factor 13)
- DNAJC28 (DnaJ heat shock protein family (Hsp40) member C28)
- ELAVL3 (ELAV like RNA binding protein 3)
- ELP6 (elongator acetyltransferase complex subunit 6)
- EMID1 (EMI domain containing 1)
- ERN2 (endoplasmic reticulum to nucleus signaling 2)
- EVA1B (eva-1 homolog B)
- F8 (coagulation factor VIII)
- FANCE (FA complementation group E)
- FBXW7 (F-box and WD repeat domain containing 7)
- FRS2 (fibroblast growth factor receptor substrate 2)
- GAMT (guanidinoacetate N-methyltransferase)
- GMPR (guanosine monophosphate reductase)
- GPR19 (G protein-coupled receptor 19)
- GPX1 (glutathione peroxidase 1)
- GSTM2 (glutathione S-transferase mu 2)
- HIVEP3 (HIVEP zinc finger 3)
- HNRNPA3P1 (heterogeneous nuclear ribonucleoprotein A3 pseudogene 1)
- HOXC8 (homeobox C8)
- IDI2-AS1 (IDI2 antisense RNA 1)
- IL4R (interleukin 4 receptor)
- INCENP (inner centromere protein)
- ITGA10 (integrin subunit alpha 10)
- ITGA3 (integrin subunit alpha 3)
- KCNMB4 (potassium calcium-activated channel subfamily M regulatory beta subunit 4)
- KDM8 (lysine demethylase 8 (putative))
- KIF13A (kinesin family member 13A)
- KRT83 (keratin 83)
- LATS1 (large tumor suppressor kinase 1)
- LDHB (lactate dehydrogenase B)
- LINC03124 (long independently transcribed non-coding RNA 3124)
- LOC730101 (uncharacterized LOC730101)
- LYL1 (LYL1 basic helix-loop-helix family member)
- LYZ (lysozyme)
- MAPK8IP1 (mitogen-activated protein kinase 8 interacting protein 1)
- MATK (megakaryocyte-associated tyrosine kinase)
- MUC3A (mucin 3A, cell surface associated)
- PADI1 (peptidyl arginine deiminase 1)
- PITPNM1 (phosphatidylinositol transfer protein membrane associated 1)
- PLEKHF1 (pleckstrin homology and FYVE domain containing 1)
- PPP2R3B (protein phosphatase 2 regulatory subunit B''beta)
- PPP4R3B (protein phosphatase 4 regulatory subunit 3B)
- PSAT1 (phosphoserine aminotransferase 1)
- PTTG3P (pituitary tumor-transforming 3, pseudogene)
- RNF122 (ring finger protein 122)
- ROM1 (retinal outer segment membrane protein 1)
- SEMA4D (semaphorin 4D)
- SERPINA5 (serpin family A member 5)
- SH2D4A (SH2 domain containing 4A)
- SLC26A4 (solute carrier family 26 member 4)
- SLC44A1 (solute carrier family 44 member 1)
- SLC67A1-AS (SLC67A1 antisense RNA)
- SMARCD3 (SWI/SNF related BAF chromatin remodeling complex subunit D3)
- SMPD2 (sphingomyelin phosphodiesterase 2)
- SPACA9 (sperm acrosome associated 9)
- SREK1IP1 (SREK1 interacting protein 1)
- SRGN (serglycin)
- TDRD1 (tudor domain containing 1)
- THRAP3 (thyroid hormone receptor associated protein 3)
- TMEM121 (transmembrane protein 121)
- TPST1 (tyrosylprotein sulfotransferase 1)
- TSC22D4 (TSC22 domain family member 4)
- UPK3B (uroplakin 3B)
- USP19 (ubiquitin specific peptidase 19)
- VPS50 (VPS50 subunit of EARP/GARPII complex)
- XYLT2 (xylosyltransferase 2)
- ZKSCAN3 (zinc finger with KRAB and SCAN domains 3)
- ZNF227 (zinc finger protein 227)
- ZNF34 (zinc finger protein 34)
- ZNF510 (zinc finger protein 510)
- ZNF573 (zinc finger protein 573)
- ZNF770 (zinc finger protein 770)
- ZSCAN26 (zinc finger and SCAN domain containing 26)

Gene set: fendiline-3190
